# 1-Benzylimidazole

Organism: Homo sapiens
Source: Enrichr library LINCS L1000 Chem Pert Consensus Sigs
Set type: genes differentially expressed after treatment with a drug or compound
Resource: https://maayanlab.cloud/sigcom-lincs/#/Download

Up-regulated or higher (249):
ABCC1 ADD3 ADO AHNAK AKR1C2 ALB ALOX5 AMBP ANPEP APOA1 APOA2 APOB APOH AQP3 ARF6 ARID5B ASGR2 ATP6V0B ATP6V0E1 AZGP1 BIK BRD2 BRD4 C3 CAPN1
CCL19 CCL21 CD38 CD52 CDCP1 CDH1 CDK6 CDKN1A CFB CFH CHI3L1 CHI3L2 CHST2 CIAO3 CIRBP CLEC11A CLMN CMTM6 CNOT4 COCH COX7A1 CP CPT1A CRISP3 CST6
CSTA CSTB CXADR CYBA CYCS CYP1B1 CYP26B1 DCUN1D1 DEGS1 DLG5 DLK1 DSP EMP3 ENAH ENTPD3 EPCAM ETV5 EXOSC4 F5 FASTKD5 FBXO28 FGB FGFR2 FGG FKBP5
FZD6 FZD7 GABRP GATA3 GC GCH1 GMNN GNAI1 GOLPH3 GRAMD1C GREB1 GUCY1A1 HLA-DOB HMGA1 HMGCS1 HMGN3 HOXC6 HSPA4 IGFBP1 IGFBP2 IGFBP5 IKZF1 IL27RA IL7 INSR
IRS1 IRS2 ISG20 ITGB1BP1 ITIH3 JUP KIF5B KLK2 KLK3 KLK6 KLK7 KMO KRAS KRT14 KRT15 KRT17 KRT19 KRT23 LEF1 LIMS1 LMO2 LRRFIP1 LTF LY75 MAGEA3
MAGEA6 MAGEF1 MANSC1 MDK MFAP3L MGAT2 MME MMP7 MMP9 MRTFB MSMB MT1M MTF2 MXRA5 MYB NCOA6 NDE1 NELL2 NINJ1 NKX3-1 NMI NPY NPY1R NRIP1 NRN1
NT5E ORAI3 ORM1 PANK2 PAPSS1 PCLO PCNA PERP PF4 PHF20 PIK3CA PKP1 PLAAT4 PLCB1 PLCL1 POLR2K PPCS PPL PROM1 PSCA PTPRK PUF60 QPCT RAB13 RAB5IF
RDH11 RNF6 RTN1 RTP4 RUNX1 SCAND1 SCGB1D2 SCGB2A1 SDC2 SEC62 SECTM1 SEPHS2 SERINC5 SERPINA1 SERPINA3 SERPINA5 SERPINB5 SERPINB9 SERPING1 SERTAD2 SETD1B SH3BGRL SIAH2 SIGLEC15 SLC26A2
SLC30A1 SLC31A2 SLC35A2 SLC35E3 SLC37A4 SLPI SORBS2 SOX9 SPINT1 STAG3 STEAP1 STIMATE SYBU TACSTD2 TAP1 TBC1D9 TCF7 TERF2 TFAP2C TFPI TGFBI TIMP1 TIPARP TM9SF3 TMEM123
TMEM45A TMPRSS3 TMT1A TNFAIP6 TRAF3IP2 TRIM38 TRIM8 TRPM4 TRPS1 TSNAX TSPYL5 UBE2E3 UGT2B28 UNC50 VDR VTCN1 WBP1L WEE1 WFDC2 YBX3 YTHDF2 ZFP36L2 ZNF264 ZNF281

Down-regulated or lower (246):
ABCA1, ABCA8, ABHD17A, ACAA2, ACAT1, ACD, ACKR1, ACKR3, ACTG2, ADA2, ADCY3, ADH5, AGR2, AK1, AKR7A2, AKR7A3, ALOX5AP, AMIGO2, ANOS1, ANXA3, ANXA6, AOC1, AP1S1, AQP1, ATP1A2,
ATP8A1, AUTS2, BCAT2, BCL2A1, BIN1, BMP7, BNC2, BSG, C1QA, C1QB, C2CD5, C7, CA4, CAMK2N1, CAPZB, CAVIN1, CD48, CDC37, CDK18, CEACAM6, CITED2, CNPY3, COL8A1, CORO1A, COTL1,
CPA3, CRELD2, CSRP1, CST7, CTSS, CX3CR1, DAB2, DACT1, DAPK1, DDX39A, DHRS2, DIAPH2, DNAJB1, DOCK10, DPYSL3, ECHDC2, EFNB2, ELAVL1, ELN, EZR, FAM107A, FBN2, FBXO11, FCGR3B, FEZ1,
FIS1, FKBP11, FLRT3, FOSL2, FSTL1, FSTL3, FXYD6, GASK1B, GATA6, GNA13, GOLIM4, GOT2, GPI, GPM6A, GPR65, GRK5, GYG1, GZMB, HCLS1, HILPDA, HK2, HMOX1, HPGD, HSPA6, HSPA8,
IFRD2, IGFBP4, IL32, IMPDH2, INAVA, ITSN1, IVNS1ABP, JAM2, JCHAIN, KDM3A, KIF21B, KLHL41, KLRK1, KRT20, LAMP5, LAS1L, LDHB, LEFTY1, LGALS1, LGALS4, LIPG, LMO3, LOXL2, LPCAT1, LPL,
LRRC17, LRRC2, LTA4H, MAMLD1, MAN1C1, MARCKS, MCOLN1, MDFIC, ME3, MEX3D, MFAP2, MGLL, MPPED2, MS4A12, MS4A4A, MS4A6A, MSN, MTA1, MYH11, MYO1B, MYO1E, MYOZ2, NCKIPSD, NDNF, NEBL,
NES, NETO2, NKG7, NKX2-1, NPDC1, NPRL2, NR5A2, NRCAM, NUP85, ODC1, OXA1L, PAK1, PAWR, PBX1, PFKL, PFKP, PFN2, PGK1, PKM, PLBD1, PLD3, PLEKHB1, PLK2, PLN, PLP1,
PLS3, PLTP, PNMA2, PNPLA6, PPT1, PRDX2, PRMT1, PTGIS, PTPRD, PUDP, PVALB, QKI, QTRT1, RAB23, RABAC1, RALGDS, RBP1, REEP5, RELB, RHOB, RHOBTB1, RHOBTB3, RIOX2, RNASE1, RPS6KA2,
S100A2, SAMD4A, SELENOW, SERPINB2, SERPINH1, SFTPA2, SFTPB, SH3GL2, SLC16A2, SLC17A6, SLC27A2, SLC47A1, SLC75A1, SLCO2B1, SNRPD2, SNX7, SPATA20, SPATS2L, SRC, SRGN, SRM, SRPX, SUCLG1, SYNPO2L, TACC1,
TCEAL2, TCF21, TFF3, TGFB3, TGFBR2, TLE4, TLK2, TLR4, TMEM176B, TPBG, TREM1, TRIM37, TRIM44, TUBB2B, UPP1, VSIG4, VWF, ZEB2, ZFP36L1, ZNF589, ZYX
